# pioglitazone homo sapiens gpl570 gds4132 chdir

Organism: Homo sapiens
Source: Enrichr library Drug Perturbations from GEO 2014
Set type: genes differentially expressed after treatment with a drug or compound
Resource: http://www.ncbi.nlm.nih.gov/geo/

Up-regulated or higher (5):
MT-ATP6, ACTN3, NRAP, MALAT1, OAZ1

Down-regulated or lower (1146):
GHITM, NT5C2, KIRREL3-AS3, ZBTB44, HINT1, MDH2, NEB, BF589138, PIPOX, ACTA2, AKAP1, DNAJB12, SEPTIN4, LRRFIP1, PAPOLG, PSMA6, RUNX1, OXR1, ATP1A1, SERPINF1, TUSC2, RPS13, SPTAN1, PAK3, MRPL3,
ADAM12, SLC19A2, MAP2K1, JTB, LDHB, AL049289, RPUSD3, 242947_AT, GPATCH8, LRBA, PTGES3, DYNLRB1, KIFBP, HSBP1, YARS1, 1565597_AT, RBM39, MUSTN1, GOLM2, FTH1, BC043421, PRXL2B, TNNT1, DTWD1, NEXN,
NAV2-AS4, KCNJ2, BG500739, PPP3CC, MYL3, R61857, MSRB1, AQP12B, SIX1, FAM217B, RAB39A, MT1E, SLC46A1, AI627532, RPLP0, CEMIP2, ANKRD1, NIBAN2, R28353, BC043293, RPS21, MMP8, NUDT4, EIF1, MYH8,
AA424811, CMYA5, BTF3, ERGIC2, MANF, LURAP1L, AK2, BC042472, ZC3H14, LAMP2, STK16, TCEANC, MRPL15, LINC00910, AW341707, AU155361, CXCL14, KAT7, PCNP, SRGN, BC024156, CGA, AK023752, MNDA, ALKBH7,
AK026763, UGP2, SIGLEC1, HSPB6, ILF3, ATF6, BCL6, FHL2, NORAD, TONSL, RPL22, AK025332, IMP3, CGGBP1, TUFM, BC043520, CYCS, TMEM50A, FBXL16, AA417078, COLCA1, ETF1, AIF1, ACAT1, PLA2G2D,
NNAT, XIST, MT1H, ANO5, ATP5MC2, ADSL, ANAPC16, BC040869, EMC3, EEF1G, AL831948, PIK3R6, LOC595101, H3P6, CISD1, ADPRHL1, KANK2, MYH3, FOXN3, SRSF3, THRAP3, AA683356, FMN1, SOHLH2, AL080233,
CRIM1, TCEA3, BPNT2, ZNF529, RPLP1, MRFAP1, OR1D2, MAPK1IP1L, BMF, RPL24, 231827_AT, PCDHGB6, AF070538, COL1A1, TIPARP-AS1, AA252240, PPP1R3A, APOOL, CLIP1, CFAP70, MYL1, MXD4, CDC27, TTC3, RAC1,
RPL26, ASB15, DCAF5, ITIH2, INO80B, BC013931, SARS2, H24302, MYL11, SLC25A3, RPS28, AK024315, CAAP1, RPL15, AW451455, AI452799, PPIG, COX7A2L, CSE1L, LAPTM4B, MAFB, C10orf71, CHCHD10, UQCRC2, E2F4,
FILIP1L, LOC284930, ALDOB, KRAS, MYH9, EIF5A, MORF4L1, ACSL3, AU146418, IGFBP5, TRIM4, H3-3B, MRPL36, GABARAP, RABIF, PSG2, PPP1R3E, SMDT1, KPNA3, S100A1, COX16, DNAH3, C8orf33, 230293_AT, KCNB1,
PNPLA2, BC032024, FARSB, 240180_AT, PDHX, AA115105, NR3C1, SUMO4, ESD, CACNG6, AV726646, PPP1CB, NEURL1B, LOC100290278, AJ296370, ZBTB35, NFIC, TRIM36, TIMMDC1, PHB2, BTBD7, CSAD, TRMT5, NRM, TAX1BP1,
RMDN1, MTIF3, DIP2A, TRAF3IP3, RPL10, GPR157, AK025252, 231524_AT, BTF3L4, AI476341, 1566047_AT, SON, ABITRAM, AGK, LMOD1, AI304862, MAN2A1, TTN, MRPL1, ZNF628, GYS1, EIF2D, CALD1, PABIR1, ASAH1,
MED25, SLC25A30, AURKAIP1, TAF7, LOC100289019, CHP1, TRIM63, AW444868, WDR89, MRPL34, LPCAT4, DNAJC24, H4C3, SDF2, YWHAE, SORT1, SRRM2, IHH, SEMA4D, IPO7, AP3B2, BC039122, LRCH3, AK023783, SLC49A4,
LOC100507307, COL1A2, PCMTD1, COX5A, ANP32E, DNAJB13, NOCT, LINC00491, DYNLL1, LOC100287529, ZNF800, HMOX2, BBS1, AL442096, THBS4, PDE4C, APOBEC2, TOB1, LOC728073, HSPB3, BF436080, PRKAR2A, ZFP91, BC034795, 216565_X_AT,
INSM2, BC015132, PSMB6, ZNF160, LUM, TRAPPC4, 227432_S_AT, ATP5F1B, UBE2NL, TSPYL1, EEF1A2, C4orf46, SUMO1, TAF5L, AMN1, TSPAN7, TOP3A, PPP4R1L, RAB12, 242795_AT, MBOAT7, NDUFB4, PEX19, TNNT3, DEDD,
PPDPFL, DET1, UBA52, UQCR10, RHEB, SCAPER, SERPINB8, LOC647070, COL6A3, CXXC5, SLIRP, AL080232, HNRNPA2B1, AL832624, 216342_X_AT, PTPRO, NDUFAB1, BG222258, C2CD3, BRAF, FTH1P5, LOC401397, SECISBP2, TSFM, COX5B,
PRP4K, RNF212, ACSL1, CRLS1, HSD17B4, SLC25A28, 241721_AT, EIF1B, RAD23A, ENDOV, MT1HL1, AL161980, PSMC2, RPL35, RPL5, PDHA1, VSNL1, GAPDH, MT2A, EIF5B, UCP2, IMPA2, SPTSSA, PAIP2, RECK,
NAA25, ARHGEF40, ATXN10, ANAPC13, GYPA, RAD1, DLD, ANKRD23, ALOX5, AW294215, KCNAB1, AGXT2, LOC100507284, SYPL1, AW084125, ALPG, MYL2, UBE2G2, POLR3GL, LOC729658, OSBPL11, KARS1, XPR1, RUFY1, OLA1,
NFIA, LCE1E, PRR7, RTN2, PA2G4, SNAPC3, PGA3, SULT1B1, HBA2, WEE1, BE242353, CARNS1, TNRC6B, ZNF585A, CNTRL, AI827563, AF131777, COX7C, SPRR4, NUB1, RPS23, PECR, AA846096, HAUS6, ZFAND5,
CLASP2, NREP, FMO2, ACSM5, PDZD9, CPEB3, IRF2BPL, COPS2, PRDX6, AL119491, PPP1R11, UBB, IL11RA, 221798_X_AT, MEAF6, MIR1-1HG, DMAC2, AKR1C3, AK027027, 1553083_AT, KLK4, ADSS1, AW292830, CD59, 221184_AT,
BF970185, POPDC3, CFAP107, HDHD5, SERBP1, DDX59, LPIN1, TAL2, AA702305, SUCLG1, RPL14, BIN1, PNISR, PCYOX1, LOC100506858, COL4A4, RANBP3, ATP5PD, FRRS1L, ARL6IP5, 237650_AT, AK027219, HUWE1, AL137637, PLN,
N74924, SDHA, SGK1, SHFL, N34402, TDRG1, RPL34, SRP9, RELN, PLPBP, ZNF493, LYRM2, RPS4X, GRK6, MRPL48, BC036406, TNFRSF10B, AL832894, YBX3, HSP90AB1, 242398_X_AT, NDUFA3, ACTC1, FXYD1, RPL39,
MXRA5, LZTS3, SUMO2, LOC100131138, STRN, MRPS10, CRTAP, GGNBP2, FAM170B-AS1, RPS14, COL3A1, IDH2, R54485, RPL27, FN1, PTPRJ, VWA8, TSPAN12, AK024624, PSMD1, SCCPDH, FIZ1, ERLEC1, TPT1, MYOT,
HACD4, ELOC, PABIR2, ADI1, 216505_X_AT, MTRR, LSMEM1, TBX3, COX4I1, PHF20, KCNIP2-AS1, KLF15, VPS25, RIDA, TRIM32, PPTC7, SNHG7, PDE6D, TMEM126A, BLOC1S6, TCL6, NDUFB5, RPS15, MBNL1-AS1, 241756_AT,
OGN, HSPA1A, MYH11, OAF, ARMCX4, 236003_X_AT, COX7B, SGCG, AU150231, CFAP36, AK026502, MYCBP, BNIP3, GABARAPL3, MARCHF6, OR51E1, SNURF, AF086019, ATP5PB, UBE2D1, HNRNPA3, HMGCS2, NPIPB5, RPL7A, SPAG7,
ZKSCAN3, PRDX3, LUC7L3, AW117547, AI355441, TRIM2, TMEM38A, APC, CHCHD2, AI733292, IDH1, OPHN1, COCH, LYZ, EWSR1, B4GALT5, H19, WHAMMP2, LOC151657, LRRC8C, ANK1, 208246_X_AT, SNX3, SAMD14, RTN4,
USO1, DOCK1, EIF2S1, PHPT1, LOC100287210, APOD, AUNIP, SNRNP27, C14ORF181, RPS29, LINC01512, NUMBL, GUSBP3, SSBP3, CNST, PLEKHA5, ADAM33, HSP90AA1, SIRT2, DUSP1, RPS6KA1, BQ025487, HOTTIP, SLC2A1, SNX9,
IL2RA, TP63, PGP, DVL3, DNM1L, SLC25A13, AI827550, MPC1, MRPL19, AK026789, REEP1, PDHB, SYNJ2BP, NDUFB8, TMT1A, MORF4L2, TUG1, CFL1, PDK4, SUCLA2, UBE2E3, RPL35A, PTP4A3, CALCOCO1, AK024599,
LOC100129935, PDSS2, BC035768, ABCA11P, MAGIX, PRKCSH, HADHB, S1PR3, ASAP3, JUN, SLC25A36, LINC00028, UNC5B, HIBADH, RAD23B, MRPL57, SNRPC, COXFA4, 236883_AT, YWHAB, AK024910, AL137371, CYRIB, NUCKS1, PLXNB3,
RPL31, GRASLND, RNF144B, LOC221814, AF147436, ZCCHC2, ATP5MG, MRPS6, WASHC2A, FBXO9, SMCO1, TRMT10C, OCIAD1, BC037197, ZFR, UBAP2, PLEK, COX6B1, UBE2N, PCBP1, CUL5, IER3IP1, RPS17, MT1F, KLHL9,
EID1, DHX30, RPS15A, ZNF577, ANK3, GTSE1, CCDC163, VDAC3, NPEPPS, RAB14, RPS16, SCN1B, LMO7, DEMA1, AW298731, MAPK8, LOC440896, MACROD1, SH3BP1, AL833420, ATP6V0A2, RAB3IL1, CELF1, PWRN1, SNRNP25,
KLHDC4, PLCD4, CES4A, AI492388, TSPAN3, BC037339, MTCH1, KCNMB2, MAMSTR, PATZ1, DHX35, HMGB1, NDUFA8, AGBL1, TMED8, GNRHR, LGI2, UBE2R2, AU159414, RBBP7, LOC100129129, DAB2, LINS1, RPL21, SLC22A16,
KIN, RPL10A, AA194253, ZNF582, SUPT6H, KIAA1143, DCAF10, ZNRF1, TOM1L2, SPAG5-AS1, RPL41, CKM, SP1, COX6C, RPS24, ANKH, SKP1, CDK5RAP2, AL832724, TMEM230, CLEC1A, MRLN, SAR1A, AL833290, ZNF12,
CLP1, ETFA, ENTPD1, CAP2, COPS8, IDI1, GLUL, BF526066, EEF2, CSRNP3, AK026872, VEGFA, SGK2, NDUFA12, BC009749, BF507383, KRT82, RFC3, IGHG1, AK026493, BC041918, SLC2A4RG, C11orf58, MED13, CSNK1E,
HBB, RPL32, AK024602, RPL29, AW024095, CMA1, SSH1, MRPL30, RASEF, MTCH2, KLHDC3, MRPS24, CRYAB, COQ2, FH, CERS2, MLIP, MKNK2, AW044646, AMPH, AK096687, RILPL1, SATB1, MTMR9LP, SLITRK5,
RASGRP2, AL079309, TENT4B, APOBEC3C, PLCB4, CA7, SDHD, RAPGEF4-AS1, AI418313, SNX32, KIAA0930, CNOT7, TMOD4, FNDC7, EFR3A, TSG101, GAS1, SH3KBP1, AK056982, SNCA, ATP10B, CITED2, C9orf40, RTL8C, RPS3A,
SQSTM1, AI608696, LOC283070, PHF11, SIRT3, ATP5PO, TMEM117, KALRN, NRDC, DYRK1A, CEACAM6, LOC728825, TRIM72, POLQ, FBXO32, ATG4B, CALM3, PDE7A, AF147406, PEX5L, EDA, ZNF385A, IQCH, LOC100287497, FKBP3,
FEM1A, TUBA1A, RPL30, 1566138_AT, AK024918, ALDH9A1, NDUFS1, TIMM21, SMOC2, ATP2A2, FLJ36848, BC011455, C6orf62, ATP5MC1, NBL1, AP3S2, NFIX, GLRX5, AW118997, AF086400, 242751_AT, SLC40A1, GRIK5, PEX11B, ASPN,
MTG2, EGFR, RPL23A, AF086265, R38642, TAOK1, BC008462, TNNC1, COL5A2, CHRNA1, HCN3, AP1S2, MALSU1, PPP1R9A, 237581_AT, HNRNPC, AL832806, SLC25A34, GUSBP4, STRAP, FRMD4A, PGM1, LOC728475, TMEM52, COPS5,
SLAMF6, HNRNPH1, BF724558, LOC283454, RDH13, CERS3, FEZ2, RPL37, MYL6, DCAF6, IGKC, WIPI2, RPS11, RSF1, LOC648987, RPS14P3, PPT2, OBSL1, AU159357, UQCRC1, PSG5, USP2, PCDH18, MT1X, NCOA3,
RPS18, AW290940, SBNO1, DBF4B, SDHAP2, RETREG1, VAPA, C12orf75, LCN10, OR51B5, BC035158, C1orf116, CACNG1, BE217929, BC032019, SLC19A1, LAMTOR5, NDUFB10, AI684396, HNRNPD, MLYCD, CYC1, CDC42, ABRA, FAM111B,
TXN2, RAD51D, NPHS2, NFATC2IP, TMED5, PPP1R27, CS, TMLHE, POLA1, ADPRS, UBE2B, PPP3CA, CFAP74, RPL38, PPARGC1A, EFCAB14, BC041466, ZYG11B, DBT, AW138775, KHDRBS1, SCD5, CLN6, N4BP2L1, CCNI,
YBX1, COX7A1, HOXB3, RPL3, TGFB3, DCLK1, UBE3A, CALM1, AU146536, BC043355, PSMD14, RPL13, CERS6, COX6A2, AK025009, LMOD3, AI254013, LINC00466, PSG6, TBX18, VDAC2, RBBP6, TPP1, AF147400, RPS27,
LAPTM5, MT-CO2, MYF6, DDX18, CAT, KPNB1, NDUFS2, RAB2A, LIMCH1, FAU, FXR1, ATP5MJ, NEAT1, ELMO2, AHCTF1, AKIRIN2, SLC16A7, N4BP1, IDI2, SEC16B, RPL13A, STAT2, FAM222B, ATF7IP, NIPSNAP3B,
RPL37A, RNF19A, GTPBP8, GNAS, BG389789, UBN1, KIR3DX1, ZRANB2, GAB1, TMTC1, TEX47, CABP4, LOC440602, CA2, DNAJC12, LOC286149, NMNAT1, YWHAG, AW590853, SRSF6, 220915_S_AT, AA429262, 217604_AT, BC006530, RPS26,
VAV3, ECI2, CDK12, FAM120A, BAG6, HSPB8, CAMSAP2, POSTN, AL050065, LOC100506966, AU156746, CDIPT, ATP6V1A, BC041896, BANF1, RPN1, MED31, TCF4, ALOX15B, ALDOA, RPL7, ACTG1, AW291332, CACNG4, CCNL1,
ATRX, NR2F2, UCHL1, NAV1, SMAD5, SRR, MTMR11, N53978, VGLL2, DEFB106B, CWC15, KIF3C, LRRC2, SF1, SP3, PSME1, MRPS18B, RPS2, AK026387, ATP5F1C, AL713632

Study: GDS4132
